Gene list: CPC006 HA1E 6H-chr 2797-80.0
Species: Homo sapiens
Database: Enrichr library LINCS L1000 Chem Pert
Set type: genes differentially expressed after treatment with a drug or compound
Resource: https://clue.io/

Up-regulated or higher (52):
SLC27A3, GAPDH, GRN, FLJ42627, HSD17B11, CLDN7, SNCA, CYP2W1, SMNDC1, GREM2, PLCE1, CTF1, DYNC2LI1, EPOR, FERRY3, ADCY2, CCL25, DHRS12, PTK2B, ERLIN1, CPD, MNAT1, DRD2, PAX4, C5,
CDH3, DDX52, FGF14, ABCA4, GOLGA2, IGFBP1, FBXL12, DCAF10, RBM15B, ANP32A, ADH5, CD40, FAM13B, ACTG1, GRID2, GYS1, ARID5A, BTF3P11, C2CD5, CEP76, TRIM13, CEP83, UBE2C, ARID1A, COL8A2,
VAPB, ASRGL1

Down-regulated or lower (26):
- ACAA2 (acetyl-CoA acyltransferase 2)
- ASGR1 (asialoglycoprotein receptor 1)
- CALM1 (calmodulin 1)
- CCL5 (C-C motif chemokine ligand 5)
- CEP135 (centrosomal protein 135)
- CHL1 (cell adhesion molecule L1 like)
- COPZ1 (coat protein complex I subunit zeta 1)
- CYP2A7 (cytochrome P450 family 2 subfamily A member 7)
- DBR1 (debranching RNA lariats 1)
- DMAC2 (distal membrane arm assembly component 2)
- DNPH1 (2'-deoxynucleoside 5'-phosphate N-hydrolase 1)
- EHMT1 (euchromatic histone lysine methyltransferase 1)
- ERN1 (endoplasmic reticulum to nucleus signaling 1)
- GTF2E2 (general transcription factor IIE subunit 2)
- HLA-DMA (major histocompatibility complex, class II, DM alpha)
- HLTF (helicase like transcription factor)
- KCNK5 (potassium two pore domain channel subfamily K member 5)
- LINC01565 (long independently transcribed non-coding RNA 1565)
- LYRM1 (LYR motif containing 1)
- PHGDH (phosphoglycerate dehydrogenase)
- PPWD1 (peptidylprolyl isomerase domain and WD repeat containing 1)
- RGS2 (regulator of G protein signaling 2)
- TAPBPL (TAP binding protein like)
- TSKU (tsukushi, small leucine rich proteoglycan)
- TUBB6 (tubulin beta 6 class V)
- YRDC (yrdC N6-threonylcarbamoyltransferase domain containing)
